Organism: Homo sapiens
Source: Enrichr library SysMyo Muscle Gene Sets
Set type: genes differentially expressed in disease samples or models against controls
Resource: http://sys-myo.rhcloud.com/

Up-regulated or higher (6):
SMURF1, SGMS1, DLK1, RPS24, PDS5A, POLG2

Set: MGS125 Human gastrocnemius v tibialis anterior PMID 15962335
Study: PMID:15962335
